Organism: Homo sapiens
Source: Harmonizome dataset Tahoe Therapeutics Tahoe 100M Perturbation Atlas
Set type: drug perturbation
Association: gene-drug perturbation associations by differential expression of gene following drug perturbation
Measurement: gene expression by RNA-seq

Increased expression (100):
FTH1, IGF2, EEF2, CCL5, ARIH1, RPS12, TIMP1, RPS2, CYP24A1, RAB7A, CITED2, PCBP2, FOSB, FLNA, CXCL8, BNIP3L, MCL1, FOS, ABTB2, NCKAP1, GBE1, NFE2L1, SMOC1, HLA-A, NDRG1,
SIK3, HIVEP2, BRD2, PHLDB2, SFTPA2, PCBP1, TERF2IP, DDIT4, LOC102724023, AKAP9, IL6, MT1X, RNASEH2A, NFKBIA, ICAM1, HNRNPC, DCAF8, RCOR1, EIF5, UBAP2L, GADD45B, LRRC23, CXCL2, NUP58, GTF2A1,
PIK3R3, UBR3, SFPQ, CD68, ABL2, KMT2D, MMADHC, KDM3B, RPS27, ZEB1, PEA15, LAMA5, MAMLD1, CHD1, SEMA4A, POLR2A, RUNX1, MYO10, CCNL1, AXL, FGF18, TUBB4B, PPP1R15A, PLP2, SKI,
CRKL, PPM1A, TNKS, CRLF2, CCDC138, EIF2S2, NXF1, CYB5R3, IRAK2, PRKN, KLRD1, SNX31, TMF1, KDM6A, SPX, PDE4C, BTRC, PSEN1, TESK2, BAIAP2, HYCC1, MLF1, SF3B1, B2M, KCMF1

Decreased expression (100):
- GAPDH (glyceraldehyde-3-phosphate dehydrogenase)
- HSP90AA1 (heat shock protein 90 alpha family class A member 1)
- TMSB10 (thymosin beta 10)
- HSPA5 (heat shock protein family A (Hsp70) member 5)
- ROBO2 (roundabout guidance receptor 2)
- VIM (vimentin)
- PTMA (prothymosin alpha)
- TM4SF1 (transmembrane 4 L six family member 1)
- AHNAK (AHNAK nucleoprotein)
- HSP90B1 (heat shock protein 90 beta family member 1)
- PDE4D (phosphodiesterase 4D)
- ACTG1 (actin gamma 1)
- RPL19 (ribosomal protein L19)
- TFPI2 (tissue factor pathway inhibitor 2)
- THSD4 (thrombospondin type 1 domain containing 4)
- AKAP12 (A-kinase anchoring protein 12)
- IER3 (immediate early response 3)
- ERO1A (endoplasmic reticulum oxidoreductase 1 alpha)
- CMIP (c-Maf inducing protein)
- DYNC1H1 (dynein cytoplasmic 1 heavy chain 1)
- S100A6 (S100 calcium binding protein A6)
- S100A10 (S100 calcium binding protein A10)
- ASPH (aspartate beta-hydroxylase)
- BASP1 (brain abundant membrane attached signal protein 1)
- SAMD4A (sterile alpha motif domain containing 4A)
- TPT1 (tumor protein, translationally-controlled 1)
- CAVIN1 (caveolae associated protein 1)
- TPM4 (tropomyosin 4)
- DST (dystonin)
- PITPNC1 (phosphatidylinositol transfer protein cytoplasmic 1)
- RPS21 (ribosomal protein S21)
- AP2B1 (adaptor related protein complex 2 subunit beta 1)
- FTL (ferritin light chain)
- BICC1 (BicC family RNA binding protein 1)
- ERBIN (erbb2 interacting protein)
- RPS6 (ribosomal protein S6)
- TXNRD1 (thioredoxin reductase 1)
- ENO1 (enolase 1)
- SLC38A2 (solute carrier family 38 member 2)
- GPRC5A (G protein-coupled receptor class C group 5 member A)
- NQO1 (NAD(P)H quinone dehydrogenase 1)
- CANX (calnexin)
- TRIO (trio Rho guanine nucleotide exchange factor)
- COXFA4L3 (cytochrome c oxidase associated subunit FA4L3)
- SRGAP1 (SLIT-ROBO Rho GTPase activating protein 1)
- DOCK4 (dedicator of cytokinesis 4)
- ANXA2 (annexin A2)
- RPS4Y1 (ribosomal protein S4 Y-linked 1)
- GRAMD1B (GRAM domain containing 1B)
- CRIM1 (cysteine rich transmembrane BMP regulator 1)
- NEGR1 (neuronal growth regulator 1)
- SRGN (serglycin)
- SVIL (supervillin)
- PM20D1 (peptidase M20 domain containing 1)
- RERE (arginine-glutamic acid dipeptide repeats)
- UBASH3B (ubiquitin associated and SH3 domain containing B)
- EFNA5 (ephrin A5)
- VCL (vinculin)
- S100A9 (S100 calcium binding protein A9)
- HNRNPA2B1 (heterogeneous nuclear ribonucleoprotein A2/B1)
- PKM (pyruvate kinase M1/2)
- MAML3 (mastermind like transcriptional coactivator 3)
- ARPC2 (actin related protein 2/3 complex subunit 2)
- SHANK2 (SH3 and multiple ankyrin repeat domains 2)
- ASH1L (ASH1 like histone lysine methyltransferase)
- UTRN (utrophin)
- IGFBP4 (insulin like growth factor binding protein 4)
- PABPC1 (poly(A) binding protein cytoplasmic 1)
- TBC1D8 (TBC1 domain family member 8)
- MTHFD1L (methylenetetrahydrofolate dehydrogenase (NADP+ dependent) 1 like)
- APP (amyloid beta precursor protein)
- FMNL2 (formin like 2)
- LDHA (lactate dehydrogenase A)
- RPS15 (ribosomal protein S15)
- CALM2 (calmodulin 2)
- PDE8A (phosphodiesterase 8A)
- PRKDC (protein kinase, DNA-activated, catalytic subunit)
- RPS25 (ribosomal protein S25)
- RPS24 (ribosomal protein S24)
- RPL8 (ribosomal protein L8)
- ASAP1 (ArfGAP with SH3 domain, ankyrin repeat and PH domain 1)
- RPS29 (ribosomal protein S29)
- ELL2 (elongation factor for RNA polymerase II 2)
- CFDP1 (chromatin remodeling protein CFDP1)
- STC1 (stanniocalcin 1)
- TPI1 (triosephosphate isomerase 1)
- TFPI (tissue factor pathway inhibitor)
- RPS23 (ribosomal protein S23)
- ERRFI1 (ERBB receptor feedback inhibitor 1)
- PYGL (glycogen phosphorylase L)
- HSP90AB1 (heat shock protein 90 alpha family class B member 1)
- ZMYND8 (zinc finger MYND-type containing 8)
- MYOF (myoferlin)
- SERPINE2 (serpin family E member 2)
- ARHGEF28 (Rho guanine nucleotide exchange factor 28)
- SEMA3A (semaphorin 3A)
- PPIB (peptidylprolyl isomerase B)
- CSGALNACT1 (chondroitin sulfate N-acetylgalactosaminyltransferase 1)
- RPLP0 (ribosomal protein lateral stalk subunit P0)
- XRCC5 (X-ray repair cross complementing 5)

Gene list: Encorafenib_NCI-H2030
Encorafenib perturbation in NCI-H2030 cell line (Tahoe Therapeutics)
